Organism: Homo sapiens
Source: Enrichr library LINCS L1000 Chem Pert
Set type: genes differentially expressed after treatment with a drug or compound
Resource: https://clue.io/

Up-regulated or higher (82):
- CAPN1 (calpain 1)
- SLC11A2 (solute carrier family 11 member 2)
- GOLGA2 (golgin A2)
- CCKBR (cholecystokinin B receptor)
- INTS9 (integrator complex subunit 9)
- ADH5 (alcohol dehydrogenase 5 (class III), chi polypeptide)
- ULK2 (unc-51 like autophagy activating kinase 2)
- KLHL27 (kelch like family member 27)
- APLNR (apelin receptor)
- DBI (diazepam binding inhibitor, acyl-CoA binding protein)
- APAF1 (apoptotic peptidase activating factor 1)
- CYP2R1 (cytochrome P450 family 2 subfamily R member 1)
- ABI2 (abl interactor 2)
- MTMR7 (myotubularin related protein 7)
- KERA (keratocan)
- ITGA7 (integrin subunit alpha 7)
- AQP9 (aquaporin 9)
- AGPAT5 (1-acylglycerol-3-phosphate O-acyltransferase 5)
- HAVCR1 (hepatitis A virus cellular receptor 1)
- NBR1 (NBR1 autophagy cargo receptor)
- ICAM2 (intercellular adhesion molecule 2)
- HUS1 (HUS1 checkpoint clamp component)
- APEH (acylaminoacyl-peptide hydrolase)
- DUSP14 (dual specificity phosphatase 14)
- RAD50 (RAD50 double strand break repair protein)
- IPPK (inositol-pentakisphosphate 2-kinase)
- INF2 (inverted formin 2)
- CCL8 (C-C motif chemokine ligand 8)
- FBLN2 (fibulin 2)
- DNAH3 (dynein axonemal heavy chain 3)
- MARS1 (methionyl-tRNA synthetase 1)
- FN1 (fibronectin 1)
- GNL3L (G protein nucleolar 3 like)
- ARHGAP12 (Rho GTPase activating protein 12)
- DLGAP2 (DLG associated protein 2)
- CAPN6 (calpain 6)
- HNRNPH2 (heterogeneous nuclear ribonucleoprotein H2)
- MEIS3P1 (Meis homeobox 3 pseudogene 1)
- PTK2B (protein tyrosine kinase 2 beta)
- PROS1 (protein S)
- RB1 (RB transcriptional corepressor 1)
- MAPRE3 (microtubule associated protein RP/EB family member 3)
- ACTL7A (actin like 7A)
- ARID4B (AT-rich interaction domain 4B)
- WASHC3 (WASH complex subunit 3)
- ATP6V0C (ATPase H+ transporting V0 subunit c)
- DTL (denticleless E3 ubiquitin protein ligase adapter)
- FBXO24 (F-box protein 24)
- UBR7 (ubiquitin protein ligase E3 component n-recognin 7)
- ACO2 (aconitase 2)
- PLA2G2E (phospholipase A2 group IIE)
- ITGA4 (integrin subunit alpha 4)
- ALG12 (ALG12 alpha-1,6-mannosyltransferase)
- HNRNPD (heterogeneous nuclear ribonucleoprotein D)
- NCR1 (natural cytotoxicity triggering receptor 1)
- CENPN (centromere protein N)
- AP2S1 (adaptor related protein complex 2 subunit sigma 1)
- ADCY9 (adenylate cyclase 9)
- GCLC (glutamate-cysteine ligase catalytic subunit)
- AMFR (autocrine motility factor receptor)
- CACNA1D (calcium voltage-gated channel subunit alpha1 D)
- PPP2R5D (protein phosphatase 2 regulatory subunit B'delta)
- NCR3 (natural cytotoxicity triggering receptor 3)
- TJAP1 (tight junction associated protein 1)
- ATN1 (atrophin 1)
- XK (X-linked Kx blood group antigen, Kell and VPS13A binding protein)
- AKAP13 (A-kinase anchoring protein 13)
- PIK3R3 (phosphoinositide-3-kinase regulatory subunit 3)
- POLR2I (RNA polymerase II subunit I)
- C2CD5 (C2 calcium dependent domain containing 5)
- MAP2K2 (mitogen-activated protein kinase kinase 2)
- MSX1 (msh homeobox 1)
- CLCNKB (chloride voltage-gated channel Kb)
- NOTCH1 (notch receptor 1)
- IGF1R (insulin like growth factor 1 receptor)
- ATP2A3 (ATPase sarcoplasmic/endoplasmic reticulum Ca2+ transporting 3)
- DHX38 (DEAH-box helicase 38)
- IGFALS (insulin like growth factor binding protein acid labile subunit)
- ADAP1 (ArfGAP with dual PH domains 1)
- CBLL1 (Cbl proto-oncogene like 1)
- MAN2B1 (mannosidase alpha class 2B member 1)
- PGAM1 (phosphoglycerate mutase 1)

Down-regulated or lower (50):
DHRS2, FDFT1, BCAT1, ADCY2, CCL18, IGFBP2, CENPS, CCDC40, CEP131, CHD8, CAPN10, CDT1, ITGB3BP, BAHCC1, SH3BP5, IKBKE, AQP1, CHD7, TPM1, ATP2B1, ARHGAP35, FAM149B1, DCP1A, COL8A1, FNDC4,
PDIA6, ACSBG1, SESN1, DPT, CASP2, ADCK2, ASGR2, MCTP1, ATF4, CCDC33, KIF5C, BTD, B4GALT7, GATA3, ABCF3, SLC5A6, ENSA, CSTF1, AKR1B1, HNRNPAB, DICER1, DTX2, BMP2K, XBP1, ARHGAP25

Gene list: CPC014 A549 6H-BRD-U43867373-10.0
